Organism: Mus musculus (genes given as human orthologs)
Source: ChEA3 benchmark signatures
Content: genes that go up after a single transcription factor is knocked out, knocked down or overexpressed (GEO study)

Genes (399):
PSMD4, ECI2, UBXN1, THRSP, HINT1, FGG, CTNNB1, HADH, NDUFA13, SERPINA10, HSD17B2, RBBP7, SNX3, TOMM7, RPS11, AGT, RPS3, HAO2, IDH1, NPM1, MDH2, UQCRH, DNAJA3, GABARAP, SC5D,
NDUFA7, NDUFV1, PRLR, LECT2, BHMT, CIDEB, PSMA4, HPGD, FXYD1, SEC11A, RPL13, ADH1A, GJB1, PTER, SIGMAR1, SAR1A, EEF2, HAMP, ERRFI1, GSTK1, CHCHD10, PRDX3, APCS, RPS23, LPIN1,
RTN4, CDO1, RRBP1, EIF4A2, PNP, MBL2, FKBP4, CCT7, TUBB2A, SAMM50, DSCAML1, ELOVL6, BSG, APOH, HSP90B1, IGFBP2, SUCLG1, INMT, RPS4X, C4A, DNAJA1, CTSH, TUBA1A, VTN, RPS5,
CCT4, CALM2, H3-3B, FASN, RPLP1, FGA, HADHB, PPP2R5A, SLC2A2, SVIL, RAD51B, HSPD1, NDUFB10, PCYT2, TIMM13, RACK1, FDPS, HGFAC, RNF10, GSTT1, RPS19, NDUFA11, ATP6V1G1, MRFAP1, TUBA1C,
ALAD, IDI1, CNPY2, HSPA8, MPC2, SERPINA6, CYC1, SREBF1, MORF4L1, GSTT2, FPGS, ATF4, CMBL, ACTG1, MRPL52, CFI, AGXT, HSPE1, F7, TIMM23, NDFIP1, SLC25A15, ATP5PF, RPL41, RSRP1,
RNASEK, NDUFA2, MRPL51, CD164, YBX1, VKORC1, NIT2, SUMO3, CST3, RPS6, PGK1, HERPUD1, MCFD2, SKP1, BUD31, TAT, GJB2, MTCH2, SQLE, RPL5, RPL23A, HK1, TM7SF2, PSMA3, ECHS1,
PHB2, COPS6, RPS17, DPM3, HIBADH, CFH, HMGCS2, LCAT, PTMA, IGKC, PON1, CEBPA, FMO3, KLKB1, HBS1L, H2AC16, PCBD1, SLC10A1, RPL10, LSS, RAC1, MT2A, SERPIND1, APOA5, DYNLL1,
ITIH4, SERPINF2, SOD1, SERPINC1, SELENOT, RPL27A, PTTG1IP, PCBP1, MANF, TPI1, NDUFB11, F5, RPL21, APOM, ST3GAL5, RPL37, RPL7, NDUFA9, SPTSSA, CPS1, UPP2, APOA4, RPS28, ANG, PSMA5,
CLTC, PLG, PPIA, TPT1, APOF, HSPA5, CTSL, CNN3, CFHR2, CLEC4F, RPS10, LIFR, RPL28, RPS26, SNRPD2, RPL36, SDHD, BHMT2, FDFT1, GPAM, RPL3, PSMB6, GLDC, PSMB4, PPA1,
ARFGAP2, TST, PRDX4, MRPS34, IGF1, MIA2, CFHR1, ETFA, RPL22L1, PDCD4, ATP5PO, CYP17A1, GNMT, ANAPC5, ELOVL5, RARRES2, NAXE, F2, PZP, SDHC, MTARC2, ALDH9A1, SEM1, PTP4A1, NDUFB9,
H3-3A, PCYOX1, ETFB, PPDPF, RETREG1, SNRK, PSMA6, PEMT, ETFDH, SLC27A2, GNAI3, PDHB, NDUFB3, RNF141, PAPSS2, RPL10A, EHHADH, NDUFS5, FABP2, LDLR, GLUD1, ATP5F1C, NDRG2, DMGDH, FGB,
SERINC3, ALDH3A2, DDT, CP, LSR, GAMT, JTB, SEC14L2, SLC25A20, HSPA9, COX17, ADK, RPL7A, ELOVL2, F13B, SLC29A1, APOC4, LAMP2, PSMC6, NSDHL, AFM, FMO1, COG6, ITGB1, DHRSX,
SQOR, HMGCS1, PSMD6, CNBP, QDPR, SUCLG2, VPS28, CSAD, RPS27A, PSMA7, ITIH3, APOC2, AHSG, EI24, NDUFB5, RPS7, HSD11B1, PCK1, ZWINT, PSMC2, ACLY, RBP1, FBP1, EIF3C, PTMS,
IFITM3, COL18A1, IGFALS, ELOB, RPL37A, ECE1, FKBP2, HSD3B7, CS, HDGF, POMP, RPL18, RDH11, FABP5, GCSH, PSMB3, DSG2, DVL1, GSTZ1, HPN, RNF149, HMGN1, HAGH, RGN, ACSL1,
ATP5F1E, MRPL24, AADAC, RPS15A, UBL5, HSP90AB1, DLD, UQCRB, CYB5R3, ITIH1, PRDX1, ECH1, NDUFS6, SCARB1, FADS1, SFT2D1, ATF5, PSMD1, RPL6, RAB9A, MST1, MSMO1, ACADM, LGALS9, G6PC1,
TUBA1B, PSEN2, SLC38A4, COPA, PSMA2, SARAF, NDUFC1, LDHA, CCT8, RPL19, NDUFB8, ABCD3, ITIH2, DCT, EBP, COX7A2, ACSL5, LIPC, DBI, UQCR11, HAL, FGGY, F10, MT1A

Experiment: NFE2L2 KNOCKOUT FEMALE MOUSE GSE867 CREEDSID GENE 1363 UP
